# PWP1

Organism: Homo sapiens
Source: Harmonizome dataset CM4AI KOLF21J CRISPRi Gene Perturbation Atlas
Set type: gene perturbation
Association: gene-gene perturbation associations by differential expression of gene A following perturbation of gene B
Measurement: gene expression by RNA-seq

PWP1 homolog (S. cerevisiae).  (NCBI Entrez Gene Database, 11137)

Increased expression (318):
UFSP1, ADGRE2, LRRC51, EGFL8, HIC1, P2RX3, SFRP4, ALX4, PLD6, ACSBG2, ZEB1, MYO16, RHBDL1, BBOX1, OVCH2, WDR88, BGLAP, C1orf74, NDUFAF3, FITM2, PPEF1, PRRG2, SCN4A, FPGT, FLT3LG,
IPO13, KCNK13, OXER1, SAMD14, AK8, FOXL2NB, C11orf98, SMC4, ZNF697, POGLUT2, PRB3, GPR3, LOX, MID2, ZNF582, LURAP1, FLI1, TMPRSS11D, PLEKHG7, XKR9, C7orf25, ARID3B, EFNA1, RENBP, SLC22A14,
TAS2R30, UBAP1, PPP2R5B, SLC5A11, TMEM229A, H2BC10, NXT1, SULT4A1, COA1, SLC23A3, DDX43, CPED1, FBXO6, PTPRR, MAPRE3, RFESD, CRB3, ESRRB, ZNF461, CDNF, UNC13D, SKOR1, TOMM20L, DOLPP1, FRMD1,
DUSP15, ADTRP, ZBTB42, NOD2, HCRTR1, LMO7, NOL3, ADAMTS9, CD300A, PTGES3L, ZNF492, GFRA4, SLC26A6, DAPP1, EXO5, DCDC2, RSPO4, PTX3, ADAM32, ERN2, SLC60A1, TRMO, SEPTIN2, TSPOAP1, OTOG,
USP6, RAG1, OPRM1, GPX2, FKBPL, HTRA1, SEMA4F, SLC2A7, CYP2C8, LMNTD2, TMPRSS4, NEURL1, LOC122539214, GPRASP3, CLBA1, ARK2C, TMEM278, SMIM47, LITAFD, TNS1-AS1, PNMA8C, LOC124902694, SMIM31, H3C4, PEAK3,
ZNF723, FNDC11, JHY, PJVK, SPACDR, DMAC1, LY6E, BST1, MIP, GZMM, SSBP1, NHLRC1, ZIC4, DSCAML1, POLR2D, MRPL2, KCNG2, CLIP4, KTI12, INO80E, FOSL2, NXPE1, PANX2, CLDN1, PLCB4,
PRRT1, OAF, MAGIX, HTR3E, CDKL4, ANKRD13D, BEST1, WNT9B, ARHGAP19, ARHGAP15, VCX3A, C3, MON1A, IDS, FOXI3, RASAL1, A2ML1, CREB3L4, WSCD2, RUFY4, NLRC5, EFCAB3, DAPK2, LZTR1, AQP3,
ANKRD63, UBE3A, HSD17B8, IRGQ, SNX31, RANBP3L, FAM209B, PCDHGA5, P2RY11, DSC1, IL11, EDN1, ZNF703, HSPB9, HSPB7, HSF5, SMYD3, NDUFA11, LMTK3, TRMT2B, G0S2, KLHL27, APOH, EDNRA, LLGL2,
ARHGAP20, DMD, CLIC2, HAMP, FOS, LIME1, PCDH15, DPH7, CSF1R, EFCAB12, ADAP1, MAGEL2, ZNF419, DAGLA, HFE, SPATA16, ABI3, PCSK4, CNR1, KCP, C10orf105, GDPGP1, TMEM255A, HSD11B1, OCA2,
NFATC1, SLC45A1, BAP1, DCDC2B, LRRC19, SERPINI2, ABCB1, RBM25, RASL11A, SMIM17, GDPD4, KIFC2, GSTA4, PLAC8, PEX11G, UBA1, EVI2A, IMPDH1, TRPV4, TTC6, RASSF9, WRAP53, DENND6B, SPX, DNAAF3,
CIZ1, ZNF804A, SLC10A4, TIE1, EXOC8, ALDH8A1, NPB, BTBD16, FBRS, EBI3, PRDM16, CORO6, CA7, BAAT, PTGER1, WDR5B, COX18, LEFTY2, TRPV2, UBA7, FTCD, MTA3, EHBP1L1, MROH6, COQ6,
IL6R, SLC37A2, CIART, GRM6, RHOU, ST18, CCNO, THEM6, CYP7B1, LRRC39, LRRC38, KCNH4, TRAM1L1, CACNA2D4, EIF3D, SULT1C4, APOL6, FGF18, GH2, RHBG, LPAR3, IFNK, ADRA1D, METTL24, GALT,
ACADS, LKAAEAR1, MSRB3, MS4A12, LPO, ZNF396, KLHL21, ZNF404, ERAP1, NOL10, VPS37D, CBR3, POU5F1, KCTD7, SUGCT, TTI2, SWI5, ATMIN

Decreased expression (174):
TMEM150A, ARHGEF4, VWA2, HMGA2, FRG1, KLF10, HSD17B6, NRXN2, RAB3D, USP3, GALNT14, TST, ZNF778, PTP4A3, MTFR1L, TMOD2, MED12, MSANTD7, WDR17, CKMT1B, REDIC1, GPATCH3, NPRL2, TMEM276, PLAC9,
CYB561, ZNF22, TNFRSF1B, ANKRD16, UBXN8, ARHGAP6, TDRD5, TVP23C, ZNF577, RERG, MUL1, SLC25A19, MTNR1A, RFK, WDR83, PPP1R9B, CDH7, HPDL, BTN3A3, ACVR1B, SPAG17, DDX46, ZNF800, IFT22, FAM156A,
SLC16A14, JAGN1, PIK3AP1, FKBP8, BEND6, COG5, PDE4C, SPART, UTP25, FCSK, FAAP100, NSG2, H2AC14, PLPPR4, SLC61A1, POU2AF3, CRACDL, CFAP68, H3C7, PEDS1, RIPK4, LDB2, SLC45A3, CCNT2, CREBZF,
GNB1L, LENG9, ATP2B4, WIPF1, PPM1H, C2, C5, PPP1CB, VWCE, TRIP11, TRIM38, GTF2IRD2, TSEN2, MOSPD1, CHD9NB, FSCN3, VGF, BUB1, SNX33, APELA, CCNDBP1, PFKP, HTR1E, F2RL1, C3orf18,
NUP214, C12orf60, KLRG2, DLL1, PHYHIP, ZNRF3, ATP2C1, RSPRY1, ZNF709, MAPK8, KCNN3, ALOX12B, PCNP, SLC22A2, NAT1, KLHL17, QPCT, SYT4, FOXP4, HERC6, SIRPA, PLLP, P2RX5, TIPE1, FAM219B,
SEC14L5, EFHD1, ZNF140, RNF111, TJP1, FRMPD3, CLN5, GPR171, GPR173, XPO1, RBP7, SMCO2, RPP25, DCLRE1B, ASGR1, NPTX1, MMP24, IGFBP6, LGI4, CCDC30, MCOLN2, ARRDC4, GSTO1, ZNF318, PSMA5,
REC8, GNG2, KIF2C, HHAT, SOWAHC, VMAC, ACTR1A, ANKRD13B, KRT7, NAP1L5, FZD6, FAM53A, MGAT5B, SMOX, TPK1, MCM4, B9D1, GPR180, IRAG1, ODAD2, MTFR2, ROCK1, NUDT16, KCTD13
